LJP006 HS578T 24H-afatinib-3.33
Homo sapiens, Enrichr library LINCS L1000 Chem Pert

Set type: genes differentially expressed after treatment with a drug or compound
Resource: https://clue.io/

Up-regulated or higher (33):
SPAG4, AKAP12, DCN, GALNT12, CREG1, ASS1, HTR2B, MFAP3L, VAT1, SCG5, PTN, C1R, HMOX1, BST2, ADAMTS5, LMO4, RAB29, CHI3L1, SCD, SULT1C2, NEAT1, C1S, MT1F, IFI16, HOXA5,
GAA, GNPDA1, LUM, RBKS, SRPX, MT1X, MINDY1, DDIT4

Down-regulated or lower (50):
ANXA3, APOC1, AREG, ATF1, AXL, CCN2, CD24, CD55, CDH11, CEACAM6, CILP, CLDN3, CLDN4, CTNND1, CXCL10, CXCL9, DDAH1, DNAJB6, DSC2, EDN1, EZR, FARP1, GPRC5A, GRB7, HOPX,
KRT7, KRT81, LYZ, MALL, MAP7, MARCKS, MBNL1, MGLL, NEDD9, NLRP2, OXSR1, PDLIM1, PTP4A1, RTN1, SERPINB2, SERPINE1, SIK1, SLC12A2, SPP1, STAP2, TFAP2C, TGFB2, THBS1, TIMP3, ZBTB18
